Gene set: 7d PHA
Species: Rattus norvegicus
Database: Enrichr library TG GATES 2020
Set type: genes differentially expressed in rat or human cells and tissues after a compound
Resource: https://toxico.nibiohn.go.jp/english/

Genes (271):
Wdr11, Cacna1f, Sri, Ptgfrn, Ppat, Cyp4a8, Lpl, Ccnd1, Irx1, Tnfrsf12a, Prss8, Sdf2l1, Fetub, Adgrf5, Ca5a, Scamp5, Nectin2, Impa2, S100a9, Rassf4, Sigmar1, Dpp7, Slc25a25, Adh7, Fzd4,
LOC102554481, Cdip1, Gabbr1, Tmem86a, Meox2, Eif2ak3, Arhgdia, Rfx5, Lrrfip1, Nkiras1, Cebpd, Cd47, Akr1c19, Fabp12, Jpt1, Asah1, Cldn10, Zwint, Lcn2, Cdkn1a, Slc25a13, Ltc4s, Anxa5, Tkfc, Csf1r,
Jun, Mon2, Unc93b1, Psmb10, TCPM1, Naprt, Cry1, Klf11, Dspp, Fndc4, LOC102557498, Mtfr1, Gckr, Rbp7, Atf3, Stau2, Serpina4, Cxcl10, Acta1, Anxa4, LOC501038, Bcl2l11, Akr1c3, Pdk1, Cyp2d3,
Raph1, PRSS43, Cav2, Atoh8, Slc22a25, Dcxr, Tfcp2l1, Dao, Agxt, Cyp4f4, Manba, Stap2, Grb10, Dusp6, Wnt4, Lgsn, Edn1, Tacc2, Alpl, Sesn3, Afdn, Gjb1, Antxr2, App, Sh3bgrl3,
Mvk, Atrn, Slc30a10, Snx10, Cd300a, Flvcr2, Cyp3a9, Agtr1a, Inhbc, Vmp1, Sub1, Slc22a8, Spata2L, Tc2n, Pdcd4, Myc, Yeats4, Cobll1, Shtn1, Gpx3, Prepl, Bok, Cd24, Rell1, S1pr1,
Odc1, Itgav, Trib1, Cxcl9, Elapor1, Slc19a2, Gpam, Serpina7, Itgb1, Glipr1, Cd99, Nags, Tpm3, SCPRO2, Klf6, Cyp4f5, Cd9, Rcn1, Cxcl12, Cyb5r3, Tmem106b, Actg1, Pvr, Bmal1, Pdk4,
Ctla2a, Rhob, Unc5cl, Inmt, Smc2, Dact2, Myo7b, Gck, BCL2A1A, Ufl1, Serpinb9, Slco1b2, Calu, Akr1c3l1, Dusp5, Slco2b1, Atf5, Pnkd, Cd276, Otub2, Slc16a10, Slc2a2, RT1-Db1, Flna, Coq10a,
Cxcl16, Fabp4, Evc, Macrod1, Nfkb2, Apcs, Trim24, Akr1c14, Ca2, Lamc2, Map4k4, Ezr, Ppox, Anxa7, Lratd2, Slc25a15, Lurap1l, Slc50a1, Pik3ap1, Psmb9, Tspyl4, Lamtor4, Agtrap, Acsl5, Rcbtb2,
Cr1l, Btc, Ifi30, Ildr2, Obp3, Rem2, Lox, L3hypdh, Enpp5, Hexim1, Dennd2d, Trak2, Fmo5, Eeig2, Trim32, Myl12a, Adra1b, R3hdm2, Slc41a2, Ythdf1, Ica1, Simc1, Dstl1, Angptl4, Cavin2,
Psmc6, Afg2b, Slc25a4, Eif6, Rps6ka3, Erap1, Myadm, Rbbp8, Nrg1, Ubn1, Slc22a23, Fgf1, Actn1, Kin, Gstz1, Ccl26, Slc17a1, Cldn14, Duoxa1, Col18a1, Cd14, Rgs10, Atp6v1d, Flywch2, Lrp5,
Lpin2, Tax1bp3, RT1-CE5, Rt1-ec2, Crebzf, Gal3st1, Irs3, Sgf29, Mad2l1, Onecut2, Pla1a, Anapc2, Atp8a1, Mtfp1, Lama5, Cd44, Dyrk2, Myo5b, Ptrh1, Actc1, Dcakd
